Organism: Mus musculus
Source: Enrichr library HDSigDB Mouse 2021
Set type: gene signatures collected for Huntington's disease research
Resource: https://www.hdinhd.org/

Genes (83):
Adamts18 Apobec1 Appl2 Arpp21 Artn Atf3 Bcar3 Cbs Ccl4 Ccno Cdkn1a Cdsn Ch25h Chchd2 Chrd Chst1 Clic6 Col7a1 Cpz Cxcl10 Cxcr6 Dcn Dpysl4 Ednra Fam180a
Fam76a Fas Fos Foxc2 Fst Gbp2b Gjb2 Glb1 Got1l1 Gper1 Grhl2 Gxylt2 H2bc18 Il17rd Il6 Ina Klrd1 Lce1g Lce3c Lpin1 Maff Mal Mapk12 Mmp13 Ms4a10
Mx2 Ncald Nrbp2 P2rx7 Pik3ip1 Pitx2 Prelp Ptprd Ptx3 Rab32 Rab7b Rbfox1 Rbm47 Rbp7 Rgcc Rgs4 Robo1 Rxfp3 Samd9l Scn3b Serpinb2 Sertad4 Slc17a8 Sult4a1 Svop
Tek Tgfbr1 Tnxb Trpm6 Tspoap1 Usp18 Vasn Vgf

Gene list: Bcl11b Regulated Genes In Mouse Striatal Cells GSE31096
Study: GSE31096
